# Erk Bmp B-Catenin Malformations GSE128740 1

Organism: Homo sapiens
Source: Enrichr library RNAseq Automatic GEO Signatures Human
Set type: genes differentially expressed between conditions of a GEO RNA-seq study

Up-regulated or higher (250):
IGLV1-40, IGKV2-28, PRKAG1, TEN1, MCM2, EXOSC4, COPE, H2BC9, PLD4, IDH2, IGLC1, LGALS3BP, CD24, DRAP1, WASHC1, CIP2A, CPNE5, ZPR1, LRP5, IGLV5-45, F8A1, SIRT2, LRRC8D, C2orf42, ZNF394,
PHGDH, IGKV1-33, LIMD2, BLM, CDC25A, VPS51, H2BC7, IGLV1-47, CLPTM1L, SCRIB, COG4, WEE1, VGLL4, PLEKHJ1, ACSF2, ST14, TXNDC11, ITM2C, LRRC59, PCCB, ABCB4, RPN2, MLH1, H4C9, CCND3,
PPP2R3B, ABCB7, IGLC3, H3C15, ANKRA2, MAGED2, H2BC17, FUT8, ACOT7, GTF3C5, ZNF683, SPINT2, MAN2C1, PIH1D1, IGLV3-1, CDCA7, ARHGAP4, MT1X, ADRM1, PKIG, H4C14, USP18, AXIN1, CEP55, GSS,
ZDHHC14, C8orf82, IGHV4-39, UNC93B1, RPS6KB2, NR1H2, DGKD, SPRY2, PI4KAP1, IGHV2-5, STRBP, TM7SF2, H3C2, ALDH4A1, CALR, IGHM, TRDV1, MED20, PGP, MZB1, BAP1, CD72, ATF4, CYB5D2, H2BC14,
TCL1A, GCOM1, HEXA, IGHV3-30, IKZF2, ANKIB1, RETREG3, UAP1L1, CD14, IGHV3-13, RABEP1, ZNF511, CPAP, PI4K2A, GRK6, IGLV2-11, MRPL55, MCM7, CR2, GAPDH, ZNF418, IGHA2, IGLL5, CDCA7L, TCF25,
DIPK1B, SLC27A4, CD19, ZNF112, DUS2, POMC, EPS8L1, AGRN, RACGAP1, DDX51, PALM2AKAP2, CTB-50E14.5, PALB2, TBC1D9B, PYGB, MUS81, RP11-248C1.3, CDC37, SCPEP1, BBLN, IGKV3-11, DDX49, PSMD3, H3C7, BAK1,
MRPL1, MVD, IGHV3-48, MAPRE2, ATXN10, NMT1, SCO2, ATP5F1B, CCNB2, TCF4, SLC50A1, SMIM29, CDK5, PSMC3, BCKDHA, PMS2P4, DENND5B, EXOC7, PMF1, MMP17, UBE2S, TUFM, IGHV3-21, ARHGAP32, IGLV7-46,
HMG20B, INPP5B, BOP1, PPP6R2, H3C14, NUCB2, NUP88, SPNS1, AP1B1, IGHG1, B4GALT7, IGKV1-6, MALL, DUS1L, STK16, CLCN7, PSMC4, PITPNM2, TOR1B, CHCHD3, DYNC2I2, IGKV1-12, MEF2C, ZNF598, CCR9,
CD79B, ARMC6, CHST2, IGLC2, GMPPA, IRF7, RFXANK, IGHV3-15, EPHA3, RPS11, FAM30C, EFL1, FBXW5, AKR1A1, IGHV3-73, ZDHHC4, SMC6, CHD1L, IGHV3-43, EML2, DHX58, IGHV3-49, H3C3, ATP8A1, IGLV7-43,
ORC3, HLA-K, TM4SF1, CHMP4A, IGKV1-17, IGHV4-34, TSSC4, IGHV3-11, IFI35, AL592183.1, HSD17B4, IGKV4-1, SNX22, IGKV3-20, RFC4, GPAA1, ZNF768, TLE5, PARP10, ENO1, IGHV3-66, H1-5, IGHV3-74, RNH1, CAPG

Down-regulated or lower (250):
ABCA5 AC004813.1 AC007283.4 AC021106.1 AC156455.2 ACE ACVR1C ADAMTS5 ADGRE5 ADGRG2 AGAP7P AGO3 AIRE ANK3 ANKHD1 ANKRD18A ANKUB1 ANXA13 AP000580.1 AP004289.2 APOBR ARL4AP1 ASPRV1 ATF7IP ATP5F1AP10
ATXN1 AVIL BBS5 BCAS2P2 BMPR1A BTBD2 C10orf105 C14orf132 C3orf62 CA5B CACNA1I CARD8 CASS4 CBLL1 CBY1 CCDC83 CCR4 CCR8 CD84 CEP126 CFH CH507-9B2.9 CIBAR1 CLIC5 CNTD1
CNTNAP3B CPSF7 CREB1 CREB3L1 CREB5 CRIPAK CSMD3 CTC-250P20.1 CTC-281F24.5 CXCR2 CYB561 CYP46A1 DGCR5 DGLUCY DIPK2B DOCK5 DOCK8 DUSP16 DUXAP9 EDA EEF1B2P1 EIF2S2P5 EIF5B ENO2 EOGT
EPHB1 ERV3-1 EVI2B EXPH5 FAAHP1 FAM231D FCGR2C FEM1C FRG1KP FYB1 GLULP5 GNAL GOLGB1 GPR157 GPRIN3 GRAMD1C GVQW1 GXYLT1 HCN1 HDAC7 HERC3 HIF3A HLA-DPB2 HNRNPA1P35 HNRNPH3
HSPA7 HYCC2 IDS IGFBP3 IGIP IKZF5 IL13RA1 IL2RA INKA2 JMJD1C KCNB1 KIF5C LAPTM5 LHFPL5 LSAMP LXN MAB21L3 MAF MAPK1IP1L METTL21A MIA MID2 MIDEAS MLLT11 MPHOSPH8
MPPE1 MPV17L MTCYBP11 MTHFD1P1 MTND4P22 MYADM MYO16 NAP1L2 NECTIN3 NEDD9 NEFL NEO1 NF1 NHS NHSL2 NLGN3 NUFIP2 OGFRL1 P2RY13 PAK2 PARP8 PFN1P2 PGA3 PIGB PLAGL1
POU5F1 POU5F1P3 PPIAL4G PPP2R3A PPTC7 PRRC2C PSMD12 PTBP3 PTPN13 PURA QTGAL RAB14 RADX RAP1A RASSF3 RBBP8P1 RBM12B RBM17P1 RBMXL1 RC3H1 RGPD5 RGS17 RICTOR RNF157 RNF185
RORA RORC RP11-1094M14.8 RP11-157K17.5 RP11-16E23.4 RP11-290L7.5 RP11-294O2.1 RP11-397J20.1 RP11-398A8.1 RP11-44D5.1 RP11-44F14.1 RP11-44F14.4 RP11-456P18.2 RP11-477E3.2 RP11-69H7.2 RP3-403A15.5 RP5-1053E7.3 RPS6KA5 RSPH3 RUNX2 SAMD12 SCRT2 SDHAP2 SEC61A2 SH3GL1P1
SLC35F5 SLC52A1 SLFN12L SNX27 SOAT1 SP1 SPACA6 SPATA6 SPEN SPRED1 SRRM2 ST8SIA1 SVIL SVIL2P TAFA1 TAS2R12P TAS2R18P TATDN1P1 TCF7L2 TCTN1 TECRL TJP3 TLR2 TLR6 TMEM252
TMEM65 TNFRSF4 TP53INP1 TPPP TRIM2 TRPC1 TSHZ2 UBE2W USP46 WDFY2 WIPF1 WNT4 ZFP36L2 ZFX ZNF117 ZNF208 ZNF33A ZNF483 ZNF580 ZNF652 ZNF66 ZNF674 ZNF793 ZRSR2 ZSWIM5

Study: GSE128740
